Organism: Homo sapiens
Source: Enrichr library LINCS L1000 Chem Pert
Set type: genes differentially expressed after treatment with a drug or compound
Resource: https://clue.io/

Up-regulated or higher (38):
- AAGAB (alpha and gamma adaptin binding protein)
- ADAMTS8 (ADAM metallopeptidase with thrombospondin type 1 motif 8)
- ADCK2 (aarF domain containing kinase 2)
- ADRA1A (adrenoceptor alpha 1A)
- ARF6 (ARF GTPase 6)
- ARHGAP19 (Rho GTPase activating protein 19)
- ASB4 (ankyrin repeat and SOCS box containing 4)
- ATRAID (all-trans retinoic acid induced differentiation factor)
- ATXN10 (ataxin 10)
- CAD (carbamoyl-phosphate synthetase 2, aspartate transcarbamylase, and dihydroorotase)
- CRELD2 (CRELD disulfide isomerase 2)
- DHRS7 (dehydrogenase/reductase 7)
- DKFZP434A062 (uncharacterized LOC26102)
- DUSP7 (dual specificity phosphatase 7)
- ETHE1 (ETHE1 persulfide dioxygenase)
- FSD1 (fibronectin type III and SPRY domain containing 1)
- G3BP1 (G3BP stress granule assembly factor 1)
- HIC2 (HIC ZBTB transcriptional repressor 2)
- IL16 (interleukin 16)
- KAZN (kazrin, periplakin interacting protein)
- KIF15 (kinesin family member 15)
- LIMK2 (LIM domain kinase 2)
- LMX1B (LIM homeobox transcription factor 1 beta)
- MAP2K2 (mitogen-activated protein kinase kinase 2)
- MBNL1 (muscleblind like splicing regulator 1)
- MEIS3P1 (Meis homeobox 3 pseudogene 1)
- MTMR7 (myotubularin related protein 7)
- MVB12B (multivesicular body subunit 12B)
- NBR1 (NBR1 autophagy cargo receptor)
- NCR3 (natural cytotoxicity triggering receptor 3)
- NPEPL1 (aminopeptidase like 1)
- NRXN2 (neurexin 2)
- PARM1 (prostate androgen-regulated mucin-like protein 1)
- PKLR (pyruvate kinase L/R)
- PPP1R14B (protein phosphatase 1 regulatory inhibitor subunit 14B)
- REEP4 (receptor accessory protein 4)
- STUM (stum, mechanosensory transduction mediator homolog)
- ZSCAN12 (zinc finger and SCAN domain containing 12)

Down-regulated or lower (35):
AGPAT1 ARHGEF18 ASPH ATP2B2 ATP5MJ ATXN7L1 AUP1 BCAP29 CASP1 CASP2 CCDC33 COX7B CSTF1 CYLD DOCK6 DPM3 FAM149B1 GFPT1 GRM5 H2AC11 HADH HFE HMGCR IGFBP2 ITCH
LSR MAPK13 MRPS16 PIN1 TMCO1 TSPAN6 WASHC4 WIPI1 ZNF395 ZNF586

Gene list: CPC014 NPC 24H-BRD-K56343971-10.0
